# LJP007 HCC515 24H-OTSSP167-0.12

Organism: Homo sapiens
Source: Enrichr library LINCS L1000 Chem Pert
Set type: genes differentially expressed after treatment with a drug or compound
Resource: https://clue.io/

Up-regulated or higher (139):
- ADAM12 (ADAM metallopeptidase domain 12)
- ADD3 (adducin 3)
- ADGRF5 (adhesion G protein-coupled receptor F5)
- AMFR (autocrine motility factor receptor)
- AQP1 (aquaporin 1 (Colton blood group))
- ATP2C1 (ATPase secretory pathway Ca2+ transporting 1)
- ATXN1 (ataxin 1)
- BBLN (bublin coiled coil protein)
- BHLHE41 (basic helix-loop-helix family member e41)
- C1orf54 (chromosome 1 open reading frame 54)
- CADM1 (cell adhesion molecule 1)
- CAPG (capping actin protein, gelsolin like)
- CCPG1 (cell cycle progression 1)
- CCR2 (C-C motif chemokine receptor 2)
- CD48 (CD48 molecule)
- CFDP1 (chromatin remodeling protein CFDP1)
- CHAC1 (ChaC glutathione specific gamma-glutamylcyclotransferase 1)
- CHI3L1 (chitinase 3 like 1)
- CHI3L2 (chitinase 3 like 2)
- CLDN10 (claudin 10)
- CLEC11A (C-type lectin domain containing 11A)
- CLEC2B (C-type lectin domain family 2 member B)
- COL2A1 (collagen type II alpha 1 chain)
- CPD (carboxypeptidase D)
- CRYAB (crystallin alpha B)
- CSAD (cysteine sulfinic acid decarboxylase)
- CTSD (cathepsin D)
- CXCL10 (C-X-C motif chemokine ligand 10)
- CXCL11 (C-X-C motif chemokine ligand 11)
- CXCL13 (C-X-C motif chemokine ligand 13)
- CXCL9 (C-X-C motif chemokine ligand 9)
- CYBA (cytochrome b-245 alpha chain)
- CYP1B1 (cytochrome P450 family 1 subfamily B member 1)
- CYP4B1 (cytochrome P450 family 4 subfamily B member 1)
- DMTF1 (cyclin D binding myb like transcription factor 1)
- DUSP5 (dual specificity phosphatase 5)
- EGFL6 (EGF like domain multiple 6)
- EGR1 (early growth response 1)
- EGR2 (early growth response 2)
- EGR3 (early growth response 3)
- EIF5A (eukaryotic translation initiation factor 5A)
- FGFR1 (fibroblast growth factor receptor 1)
- FMO2 (flavin containing dimethylaniline monoxygenase 2)
- FOS (Fos proto-oncogene, AP-1 transcription factor subunit)
- FRZB (frizzled related protein)
- FZD7 (frizzled class receptor 7)
- G0S2 (G0/G1 switch 2)
- GAP43 (growth associated protein 43)
- GATAD1 (GATA zinc finger domain containing 1)
- GBP1 (guanylate binding protein 1)
- GOLGA8H (golgin A8 family member H)
- GPNMB (glycoprotein nmb)
- GPX3 (glutathione peroxidase 3)
- GRIA2 (glutamate ionotropic receptor AMPA type subunit 2)
- GUCY1A1 (guanylate cyclase 1 soluble subunit alpha 1)
- GUCY1B1 (guanylate cyclase 1 soluble subunit beta 1)
- GUSBP3 (GUSB pseudogene 3)
- HCAR3 (hydroxycarboxylic acid receptor 3)
- HDAC9 (histone deacetylase 9)
- HLA-DQA1 (major histocompatibility complex, class II, DQ alpha 1)
- HOMER1 (homer scaffold protein 1)
- HSPB8 (heat shock protein family B (small) member 8)
- ICAM1 (intercellular adhesion molecule 1)
- IDS (iduronate 2-sulfatase)
- IFI44 (interferon induced protein 44)
- IFI6 (interferon alpha inducible protein 6)
- IL6R (interleukin 6 receptor)
- ISG15 (ISG15 ubiquitin like modifier)
- ITM2A (integral membrane protein 2A)
- ITPR1 (inositol 1,4,5-trisphosphate receptor type 1)
- KCNE4 (potassium voltage-gated channel subfamily E regulatory subunit 4)
- KLF9 (KLF transcription factor 9)
- LAMP2 (lysosome associated membrane protein 2)
- LAMP3 (lysosome associated membrane protein 3)
- LAPTM4B (lysosomal protein transmembrane 4 beta)
- LGALS2 (galectin 2)
- LGMN (legumain)
- LOC100505650
- LOX (lysyl oxidase)
- MAFB (MAF bZIP transcription factor B)
- MEG3 (maternally expressed 3)
- MMP3 (matrix metallopeptidase 3)
- MYCN (MYCN proto-oncogene, bHLH transcription factor)
- NACA (nascent polypeptide associated complex subunit alpha)
- NEBL (nebulette)
- NOS3 (nitric oxide synthase 3)
- NPIPB3 (nuclear pore complex interacting protein family member B3)
- OXR1 (oxidation resistance 1)
- PDE8B (phosphodiesterase 8B)
- PDLIM5 (PDZ and LIM domain 5)
- PDZD2 (PDZ domain containing 2)
- PECAM1 (platelet and endothelial cell adhesion molecule 1)
- PECR (peroxisomal trans-2-enoyl-CoA reductase)
- PIEZO2 (piezo type mechanosensitive ion channel component 2)
- PIGT (phosphatidylinositol glycan anchor biosynthesis class T)
- PLAAT4 (phospholipase A and acyltransferase 4)
- POLR2L (RNA polymerase II, I and III subunit L)
- PTPN4 (protein tyrosine phosphatase non-receptor type 4)
- QPCT (glutaminyl-peptide cyclotransferase)
- RGS5 (regulator of G protein signaling 5)
- RHOBTB3 (Rho related BTB domain containing 3)
- RTN1 (reticulon 1)
- S100A1 (S100 calcium binding protein A1)
- SALL1 (spalt like transcription factor 1)
- SCPEP1 (serine carboxypeptidase 1)
- SERPING1 (serpin family G member 1)
- SEZ6L2 (seizure related 6 homolog like 2)
- SMARCA1 (SNF2 related chromatin remodeling ATPase 1)
- SMNDC1 (survival motor neuron domain containing 1)
- SNHG32 (small nucleolar RNA host gene 32)
- SOD2 (superoxide dismutase 2)
- SOX17 (SRY-box transcription factor 17)
- SPARCL1 (SPARC like 1)
- SPRED2 (sprouty related EVH1 domain containing 2)
- SPRY1 (sprouty RTK signaling antagonist 1)
- SPRY4 (sprouty RTK signaling antagonist 4)
- SRSF6 (serine and arginine rich splicing factor 6)
- SSR3 (signal sequence receptor subunit 3)
- STC1 (stanniocalcin 1)
- STC2 (stanniocalcin 2)
- TCF4 (transcription factor 4)
- TCTN1 (tectonic family member 1)
- TIMP3 (TIMP metallopeptidase inhibitor 3)
- TM7SF2 (transmembrane 7 superfamily member 2)
- TMED10 (transmembrane p24 trafficking protein 10)
- TMEM47 (transmembrane protein 47)
- TRA2A (transformer 2 alpha homolog)
- TRBC1 (T cell receptor beta constant 1)
- TSPAN7 (tetraspanin 7)
- VEGFA (vascular endothelial growth factor A)
- VLDLR (very low density lipoprotein receptor)
- WSB1 (WD repeat and SOCS box containing 1)
- XAF1 (XIAP associated factor 1)
- ZNF264 (zinc finger protein 264)
- ZNF331 (zinc finger protein 331)
- ZNF451 (zinc finger protein 451)
- ZNF652 (zinc finger protein 652)
- ZNF83 (zinc finger protein 83)
- ZNF91 (zinc finger protein 91)

Down-regulated or lower (86):
- ACSL3 (acyl-CoA synthetase long chain family member 3)
- ADH5 (alcohol dehydrogenase 5 (class III), chi polypeptide)
- AKR1B10 (aldo-keto reductase family 1 member B10)
- ASCL1 (achaete-scute family bHLH transcription factor 1)
- ATP1B1 (ATPase Na+/K+ transporting subunit beta 1)
- CA1 (carbonic anhydrase 1)
- CCNA2 (cyclin A2)
- CCNB2 (cyclin B2)
- CD24 (CD24 molecule)
- CDC123 (cell division cycle 123)
- CDC20 (cell division cycle 20)
- CEACAM5 (CEA cell adhesion molecule 5)
- CEP57 (centrosomal protein 57)
- CLTC (clathrin heavy chain)
- CRYBG1 (crystallin beta-gamma domain containing 1)
- CSGALNACT1 (chondroitin sulfate N-acetylgalactosaminyltransferase 1)
- CTBP2 (C-terminal binding protein 2)
- DCK (deoxycytidine kinase)
- DEFA5 (defensin alpha 5)
- DIPK1A (divergent protein kinase domain 1A)
- EPHA3 (EPH receptor A3)
- FCGBP (Fc gamma binding protein)
- FERMT1 (FERM domain containing kindlin 1)
- FGB (fibrinogen beta chain)
- G3BP1 (G3BP stress granule assembly factor 1)
- HEATR1 (HEAT repeat containing 1)
- HLA-DPA1 (major histocompatibility complex, class II, DP alpha 1)
- HOXB7 (homeobox B7)
- HSPA1A (heat shock protein family A (Hsp70) member 1A)
- HSPA8 (heat shock protein family A (Hsp70) member 8)
- IDI1 (isopentenyl-diphosphate delta isomerase 1)
- IER3 (immediate early response 3)
- IGHM (immunoglobulin heavy constant mu)
- IGL (immunoglobulin lambda locus)
- JADE2 (jade family PHD finger 2)
- JCHAIN (joining chain of multimeric IgA and IgM)
- JPT2 (Jupiter microtubule associated homolog 2)
- KIF14 (kinesin family member 14)
- LBR (lamin B receptor)
- LDLR (low density lipoprotein receptor)
- LGALS4 (galectin 4)
- LTF (lactotransferrin)
- MAPKAPK2 (MAPK activated protein kinase 2)
- MARCKS (myristoylated alanine rich protein kinase C substrate)
- ME2 (malic enzyme 2)
- MKNK2 (MAPK interacting serine/threonine kinase 2)
- MT1G (metallothionein 1G)
- MT2A (metallothionein 2A)
- MTUS1 (microtubule associated scaffold protein 1)
- NMI (N-myc and STAT interactor)
- NT5E (5'-nucleotidase ecto)
- PBK (PDZ binding kinase)
- PCNA (proliferating cell nuclear antigen)
- PLS1 (plastin 1)
- PNP (purine nucleoside phosphorylase)
- PSD3 (pleckstrin and Sec7 domain containing 3)
- PSMG1 (proteasome assembly chaperone 1)
- PTK2 (protein tyrosine kinase 2)
- RAD23B (RAD23 nucleotide excision repair protein B)
- RASSF2 (Ras association domain family member 2)
- RCC1 (regulator of chromosome condensation 1)
- RGS2 (regulator of G protein signaling 2)
- S100A7 (S100 calcium binding protein A7)
- S100A9 (S100 calcium binding protein A9)
- SDHC (succinate dehydrogenase complex subunit C)
- SEMA3C (semaphorin 3C)
- SEPTIN9 (septin 9)
- SFRP1 (secreted frizzled related protein 1)
- SLC16A3 (solute carrier family 16 member 3)
- SLC43A3 (solute carrier family 43 member 3)
- SORL1 (sortilin related receptor 1)
- SOX4 (SRY-box transcription factor 4)
- SPARC (secreted protein acidic and cysteine rich)
- SPINK1 (serine peptidase inhibitor Kazal type 1)
- SYPL1 (synaptophysin like 1)
- TCN1 (transcobalamin 1)
- TFF1 (trefoil factor 1)
- TGFBR2 (transforming growth factor beta receptor 2)
- TM9SF3 (transmembrane 9 superfamily member 3)
- TOP2A (DNA topoisomerase II alpha)
- TPM1 (tropomyosin 1)
- TRAPPC3 (trafficking protein particle complex subunit 3)
- TXNRD1 (thioredoxin reductase 1)
- UBE3C (ubiquitin protein ligase E3C)
- VCAN (versican)
- VPS28 (VPS28 subunit of ESCRT-I)
